Organism: Homo sapiens
Source: CM4AI KOLF21J CRISPRi Gene Perturbation Atlas, Harmonizome

Up-regulated genes (247):
DDTL, WNT2, PAK1IP1, SELENOI, PKD2L1, PPIL1, ADAMTS9, STAB2, LIMS4, KLHL33, BANF2, GC, PHGR1, MMEL1, DNAJC22, TRIM31, BTNL9, SPHKAP, ARMC7, GPR151, BMX, PLA2G5, CASP3, NLRP10, IER3,
SDSL, UBE2L5, ZNF25, ELOA2, APOA2, GAD2, DAW1, NUTM2D, PRR27, CHAD, SALL1, TMED10, ZMYND10, UBXN2B, MSX2, TNFSF18, INTS13, CLEC2B, ADGRG3, SIGLEC15, HIGD1C, CHRDL2, LY6G6D, ZNF133, GLUD2,
PGGHG, TRIM55, KCNV1, TXNDC2, KAT2B, LCN12, SERPINB3, NATD1, ASZ1, TMEM184A, CYP2C8, TBXA2R, CCN1, TBX1, DLL4, PTPN20, FAM163A, RUNX3, ERAS, CBLN3, NDUFV1, DRC1, NXF2, NCKAP1L, ZNF256,
ABCD2, GJD2, RNF39, GML, STKLD1, CCL22, HTATSF1, TARS2, TMEM132C, PTRHD1, ALKBH2, CRH, AADACL4, CEL, GPR35, ESRRG, CHD6, UTP15, VWA7, KAZALD1, ATP13A5, OR2V2, BTNL2, NIPSNAP3B, KLK5,
AMIGO1, HSPB9, HBA1, C19orf44, CLEC6A, OR2I1, CRYGN, LRRN4CL, SLC35A5, DYNAP, CCR4, BIRC3, HCLS1, DKK2, PTPN22, GFAP, TPPP, CPA1, KCTD4, ZCCHC12, DCAF8L2, RPEL1, METTL21C, PRB3, MYL4,
TMIGD3, ESPNL, HTR4, SMPX, CPZ, FGFBP1, PODNL1, TACR2, GARIN1A, ERVH48-1, ANKRD53, SOST, NFE2L3, NIPAL4, PLA2G4C, SPATA31G1, PCP4L1, TCN1, RAE1, KCNA3, ODF1, COX4I1, DBH, NPFF, OGT,
NEK2, NDP, CTXND2, APLN, RTTN, FAM43B, TMEM45B, RPS15, TNMD, KIF4B, PRG2, ESPL1, CSK, MYH13, CCNO, IRX1, CLDN2, CDT1, DMRTC1, SAMD7, AIFM2, IAPP, CEACAM20, CLEC4G, ZFP37,
CDX1, TRPM2, ERFL, GPR84, GAL3ST2, SERPINB12, RNF133, COL19A1, MSMP, DEFB131B, KLHDC1, NPPA, ST6GALNAC2, ADAM7, IZUMO3, CRACDL, GCKR, IL17B, CDK5RAP1, LORICRIN, PRR35, PSG8, NKX6-1, MS4A3, CFAP47,
DIPK1C, DHRS2, PELO, CLCF1, ADGRF5, PNLIPRP3, RS1, MYBPHL, CNTF, CD80, MLN, CA5A, TEX53, NPR3, RAD21L1, PITX3, SLC10A5, NWD2, HEPHL1, FETUB, RGL4, LRRD1, ADGRE3, TTC16, SKOR2,
FOXG1, IGFL3, NPAS4, SLITRK6, NOBOX, HNF1B, FGF10, FAM151A, MOV10L1, COL17A1, C2orf78, FYB2, COX6A2, FBXL20, IL1A, SPIC, FAM221B, ALX4, C9orf152, PCDHB9, MAGEA12, GPR20

Silenced gene: METTL23
